Organism: Mus musculus
Source: Enrichr library RummaGEO DrugPerturbations 2025
Set type: genes differentially expressed after treatment with a drug or compound
Resource: https://rummageo.com/

Up-regulated or higher (995):
Abcb1b, Abce1, Ablim2, Ablim3, Abtb2, Ackr3, Actb, Adam15, Adam19, Adam8, Adamts10, Adamts4, Adamts9, Adamtsl2, Adamtsl3, Adcy1, Adgrg1, Aen, Aimp2, Ajuba, Akirin1, Aktip, Alas2, Aldh1a3, Aldh3b1,
Alg12, Alox5ap, Alpk1, Alyref, Ankrd1, Ano10, Anxa1, Anxa13, Ap3m2, Ap5b1, Arf6, Arfgef3, Arfip2, Arhgap1, Arhgap30, Arhgap44, Arhgdib, Arhgef10, Arhgef28, Arid4b, Arl2bp, Arl4d, Arl6ip5, Armc3, Armcx2,
Armcx3, Armcx4, Arpc1b, Arpc3, Art4, Atf6b, Atp10a, Atp11a, Atp6ap1, Atp6v0c, Atp8b2, Avpr1a, B3gat3, B4galt2, Babam2, Bag2, Bak1, Basp1, Baz1a, Bbln, Bbx, Bcam, Bcl2l12, Bex2, Bex3,
Bgn, Bhmt, Bicc1, Bin2, Blcap, Bloc1s1, Blzf1, Bmal1, Bop1, Borcs8, Bsg, Btbd10, Btc, Btg3, Bub3, Bud23, Bud31, C1qa, C1qb, C1qc, C5ar1, C6, C8a, C8b, Ca4,
Calm2, Calm3, Calr, Caml, Capg, Capn1, Capns1, Caprin1, Capsl, Capzb, Ccar1, Ccdc120, Ccdc124, Ccdc125, Ccdc136, Ccdc149, Ccdc181, Ccdc66, Ccn4, Ccn5, Ccnjl, Cd109, Cd151, Cd207, Cd244a,
Cd24a, Cd2ap, Cd2bp2, Cd52, Cd68, Cd7, Cd72, Cdc34, Cdc42se1, Cdc42se2, Cdcp1, Cdh15, Cdh3, Cdh6, Cdk2ap1, Cdk2ap2, Cdk5, Cebpd, Cemip2, Cenpm, Cerk, Cfap69, Cfl1, Cftr, Ch25h,
Champ1, Chd9, Chid1, Chka, Chmp4b, Chrnb1, Cibar1, Ckb, Clba1, Cldn1, Cldn4, Cldn6, Cldn7, Clec11a, Clic1, Clic3, Clic4, Clint1, Clock, Clpx, Clu, Cmklr1, Cmpk2, Cnot11, Cnpy4,
Coa3, Cog8, Col4a1, Col4a2, Col5a2, Comt, Cope, Coro1a, Coro1c, Cotl1, Cp, Cpne8, Creld2, Crip2, Crispld2, Crlf2, Crtap, Crybb3, Csf1, Csrp1, Ctbp2, Ctcf, Cthrc1, Ctnnal1, Ctps1,
Ctr9, Ctss, Ctxn1, Cuta, Cx3cl1, Cx3cr1, Cxadr, Cxcl14, Cxcl16, Cxcr4, Cyb561, Cyba, Cyfip1, CYP21A2, Cyp2u1, Cystm1, Cyth4, Dapk3, Dbn1, Dbnl, Dcdc2a, Dclk1, Dctn5, Ddah2, Ddhd1,
Ddit4, Ddit4l, Ddost, Ddr1, Ddx1, Ddx10, Ddx39b, Ddx41, Def6, Desi2, Dexi, Dhx29, Diablo, Dis3, Dkk3, Dmrt2, Dmxl2, Dnaaf10, Dnah1, Dnah5, Dnaja4, Dnajc18, Dnajc27, Dnajc9, Dnlz,
Dnmt3b, Dnttip2, Dok2, Dpp3, Dpysl3, Dram1, Dstn, Dtx3, Duoxa2, Dusp10, Dusp8, Dxo, Dync2i1, Dync2li1, Dynll1, E2f2, Ebna1bp2, Ecscr, Edem2, Edem3, Egflam, Egfr, Ehd4, Ehf, Eid1,
Eif1b, Eif2b4, Eif2s1, Eif6, Elmo1, Elob, Elof1, Elp2, Elp5, Emcn, Emilin1, Eml4, Emp1, Emp3, Entpd1, Entr1, Eogt, Epcam, Epdr1, Ercc1, Erp29, Evi2a, Evl, Exoc3l4, Exosc1,
Exosc3, Ext1, Ezr, F2r, Faap20, Fam110d, Fam163a, Fam163b, Fam187b, Fam216a, Fam220a, Fam25a, Fam32a, Fam81a, Fat1, Fbln1, Fbn1, Fbxo2, Fbxo44, Fcer1g, FCGR1A, Fermt3, Fgf18, Fgr, Filip1l,
Fjx1, Fli1, Flna, Flrt2, Flrt3, Flywch2, Fosl2, Foxj1, Foxs1, Frzb, Fstl1, Ftsj3, Fxyd3, Fxyd5, Fyb1, Fzr1, G3bp1, G3bp2, Gabarap, Gabrb3, Galnt10, Garin5a, Gas2l1, Gas6, Get3,
Ggct, Gimap4, Gipc1, Gja10, Gja5, Gldn, Glis3, Gmnn, Gna15, Gnai2, Gnat2, Gngt2, Gnl2, Gnl3l, Golt1b, Gpr176, Gpr65, Gprc5a, Gprc5b, Gpx3, Grk5, Gsdmd, Gtf2f1, Gtf3c6, H1f2,
H2aj, H2ax, H3-3B, H3c1, H3c13, Hck, Hcls1, Hdac2, Hebp2, Hip1r, HLA-DMA, Hltf, Hmgn2, Hnrnph2, Hpx, Hs3st1, Hs6st2, Hsp90aa1, Hspa5, Htr7, Htra1, Hyou1, Icam1, Ier3ip1, Ier5,
Ifi30, Ifit2, Ifnlr1, Ift122, Ift57, Ift74, Igf2bp1, Igfbp7, Ikbke, Il18bp, Il4ra, Il7, Ilf2, Inava, Incenp, Inhba, Insc, Insig2, Ints11, Ints12, Ints13, Ints2, Irak3, Irak4, Irf5,
Irf8, Isg20, Isyna1, Itgam, Itgb8, Itm2c, Jam2, Jpt2, Kars1, Katnb1, Kbtbd8, Kcnab2, Kcnb2, Kcnk13, Kcnt2, Kctd11, Kif12, Kif26b, Kifap3, Kifc3, Kirrel3, Klc2, Klc3, Kpna2, Krt17,
Krt18, Krt19, Krt8, Krtcap2, Kti12, Lad1, Lamc2, Lancl1, Laptm5, Lasp1, Lcn2, Leo1, Leprotl1, Lgals3, Lgalsl, Lgmn, Lhb, Lhfpl1, Lipt2, Litaf, Tbx1, Lmna, Lmo2, Loxl4, Lpcat2, Lrg1,
Lrp11, Lrrc75a, Lrrc9, Lrtm2, Lrwd1, Lsp1, Ltv1, Luzp1, Ly6e, Ly86, Ly9, Lyar, Lynx1, Lyplal1, Lysmd2, M6pr, Mad2l2, Mak16, Mal2, Manf, Map1s, Map3k1, Map3k6, Mapk13, Marcksl1,
Marveld3, Mboat1, Mcam, Mcm3, Mcm4, Mcub, Mdp1, Med21, Med24, Med27, Med29, Meox1, Mettl1, Mettl3, Mex3a, Mfge8, Mfsd6, Mgat5, Mgp, Mib2, Micu2, Misp, Mitd1, Mlec, Mlh1,
Mlkl, Mmp7, Morf4l2, Morn2, Mphosph10, Mphosph6, Mrc2, Mrpl34, Mrps12, Msantd3, Msantd4, Msn, Msr1, Msrb3, Msto1, Mta2, Mtcl1, Mthfr, Mtnap1, Mustn1, Myh10, Myh13, Myh9, Myl12b, Myl6,
Myo1f, Myof, N4bp3, Naa38, Nans, Nat10, Nbeal2, Ncam1, Ncbp1, Ncf1, Ndrg1, Necap2, Nedd4l, Nedd8, Nedd9, Nek6, Nelfa, Nell1, Nemf, Nexmif, Nfasc, Nfil3, Nfkb1, Ngf, Nhp2,
Nhsl1, Nifk, Nkx3-1, Nme5, Nop2, Nop56, Nop58, Nostrin, Npas2, Npdc1, Nphp1, Npl, Cnp, Nr0b2, Nrbp1, Nsmf, Nt5c, Nt5c3b, Ntn4, Ntrk2, Nucb2, Nudt22, Nup62, Nup93, Ogfrl1,
Olfml2b, Omd, Orai1, Orai2, Orm1, Osmr, Ost4, Ostn, Otud7b, Ovca2, P2ry13, P2ry6, P4ha2, Pak1ip1, Pak3, Pak6, Papss1, Paqr4, Pard3b, Parp14, Parvg, Pawr, Pbdc1, Pcdh19, Pdcl,
Pdcl3, Pdgfa, Pdgfc, Pdgfd, Pdia6, Pdlim1, Pdlim7, Pdp1, Pdzd11, Pea15a, Pelo, Pes1, Pfdn1, Pfkfb4, Pfkp, Pfn1, Pgm1, Phldb1, Pick1, Pik3r3, Pilra, Pinx1, Pitpna, Pkhd1, Pkm,
Pla2g4a, Plaa, Plac8, Plac9, Pld4, Plekha1, Plekho1, Plod2, Plvap, Pnpo, Poglut2, Polr1h, Polr3d, Ppan, Ppid, Ppip5k2, Ppl, Ppp1r14a, Ppp1r26, Ppp1r3d, Ppp1r8, Ppp1r9b, Ppp2r2b, Ppp2r5b, Ppt1,
Pqbp1, Prkaa1, Prkdc, Procr, Pros1, Prpf19, Prpf31, Prr13, Prss23, Cap1, Prtn3, Psen2, Psip1, Psma4, Psmb8, Psmc4, Psmd8, Pstpip1, Pter, Ptma, Ptx3, Pwp1, Pycr2, Pygb, Qtrt1,
Rab27a, Rab33b, Rab3b, Rab3il1, Rabepk, Rac2, Rad9a, Ralbp1, Raly, Ranbp1, Rangap1, Rars1, Rasal1, Rasl11a, Rbm10, Rbm15b, Rbp1, Rbpms, Rcn1, Rcn3, Rem2, Rexo2, Rfwd3, Rfxank, Rgs5,
Rhoj, Rims2, Rin1, Rinl, Rmp24, Rnf181, Rnf25, Rnps1, Rpap3, Rpf2, Rpl18, Rpl41, Rpn1, Rps6kc1, Rras2, Rsad2, Rsph1, Ruvbl1, Ruvbl2, S100a4, S100a6, Sap30bp, Scai, Scamp5, Scara5,
Scfd1, Scg5, Scn7a, Scube3, Sec22b, Selenof, Selenom, Selplg, Sema5a, Sema6b, Sema7a, Septin11, Septin2, Serf2, Serp1, Serping1, Serpini1, Sestd1, Setd7, Sf3a1, Sf3a3, Sf3b4, Sgce, Spp1, Sh3bgrl3,
Sh3gl1, Shisa2, Shisa3, Shisa4, Shisa5, Shtn1, Skap2, Skil, Slain1, Slain2, Slamf8, Slc10a2, Slc10a3, Slc13a5, Slc15a3, Slc16a6, Slc1a4, Slc34a2, Slc35e4, Slc38a10, Slc39a11, Slc39a6, Slc3a2, Slc41a2, Slc48a1,
Slc4a3, Slc7a4, Slco3a1, Slx9, Smarcd1, Smarce1, Smim12, Smo, Smox, Snai1, Snrnp35, Snrpa, Snrpc, Snrpd1, Snx1, Sorbs2, Sowahb, Sox4, Sox9, Spaca6, Spag6, Sparc, Spats2l, Spcs2, Specc1, Spi1,
Spidr, Spint2, Spryd3, Spsb4, Sptan1, Sptlc2, Srd5a1, Srp14, Srprb, Ss18, Ssbp4, Ssr2, Sstr2, Ssu72, Steap2, Steap4, Sting1, Stip1, Stk10, Stk39, Stoml3, Strn3, Stx18, Stx1a, Stxbp4,
Sumo3, Supt5, Svep1, Swsap1, Tacstd2, Taf12, Taf1c, Taf2, Taf6, Tagln2, Taldo1, Tank, Tbc1d7, Tbrg1, Tcim, Tecpr2, Polk, Tes, Tfg, Tgfb2, Tgfbi, Tgfbr1, Tgm2, Thbs1, Thoc1,
Thoc5, Thop1, Thumpd1, Timp1, Tlcd2, Tle4, Tma7, Tmbim1, Tmed3, Tmem108, Tmem123, Tmem130, Tmem132a, Tmem169, Tmem176a, Tmem176b, Tmem178, Tmem229b, Tmem254, Tmem258, Tmem43, Tmem45a, Tmem71, Tmsb10, Tmub1,
Tnfaip2, Tnfaip8l2, Tnfrsf9, Tnfsf8, Tnip1, Tomm34, Tor3a, Tox3, Lcp1, Tpgs1, Tpm3, Tpm4, Tpmt, Tpr, Tpst2, Traf3, Trak2, Trappc14, Trem2, Trex1, Trim14, Trim39, Trim7, Trmt2a, Trmt6,
Tsc22d1, Tsen54, Tspan13, Tspan7, Tspan9, Tspyl2, Tspyl4, Tsr1, Tssc4, Ttc1, Ttc22, Ttc39a, Ttc4, Ttll10, Tuba1a, Tuba1b, Tuba1c, Tuba8, Tubb4a, Tubb4b, Tuft1, Tut1, Tut7, Twf2, Txlna,
Txndc12, Tyrobp, U2af2, Uba5, Ube2g2, Ubxn4, Uhrf1, Unc93b1, Usp39, Vangl1, Vasp, Vav1, Veph1, Vill, Vps37c, Vps37d, Vsig10, Wars1, Wbp1, Wdr1, Wdr35, Wdr55, Wdr74, Wdr75, Wdr83os,
Wnk2, Wnt10a, Wnt7a, Xaf1, Xpnpep1, Ykt6, Zbtb21, Zbtb4, Zbtb7c, Zbtb8a, Zc3h15, Zc4h2, Zcchc17, Zfp207, Zfp322a, Zfp518b, Zfp800, ZNF25

Down-regulated or lower (876):
2900026A02Rik, A1cf, Abcb6, Abcc2, Abcc6, Abcd2, Abcd3, Abhd15, Abhd6, Abl1, Acaa1a, Acad10, Acad11, Acadl, Acadm, Acbd5, Ackr4, Aco2, Acot12, Acsf2, Acsl1, Acsm3, Actr6, Acvr2a, Acvr2b,
Adamts13, Adamts7, Adamtsl4, Adck2, Adcy9, Adh7, Adi1, Adipor2, Adra1d, Adrb3, Aff1, Agl, Agmo, Ago1, Ago2, Agpat3, Ahcyl1, Aifm2, Ak4, Akap1, Alas1, Aldh5a1, Aldh9a1, Alkbh5, Amigo2,
Amotl2, Angptl6, Ank3, Ankrd28, Ankrd61, Apob, Appl2, Aptx, Aqp11, Aqp4, Aqp9, Arfgef1, Arfgef2, Por, Arhgap21, Arhgap29, Arhgap35, Arhgap42, Arhgef12, Arhgef15, Arhgef26, Arid1a, Arid5b, Arl5b, Aspa,
Aspg, Asxl2, Atf1, Atf7, Atf7ip, Atg10, Atg14, Atp11b, Atp13a3, Atp1a1, Atp7b, Atrn, Atxn2, Avl9, Azin1, Azin2, Bace1, Bach2, Bag4, Bahcc1, Baiap2l1, Baz2a, Bbox1, Bcat2, Bche,
Bcl2l13, Bcl7a, Bcl9l, Bcr, Bdh1, Bfar, Bhlhe40, Bhlhe41, Bicral, Bmp2, Bmp2k, Bnip3, Brap, Brca2, Brd3, Brip1, Brpf3, C2cd2, Ca1, Cables1, Cables2, Cabyr, Caln1, Camk2g, Capn10,
Capn3, Card6, Ca3, Casp6, Cbfa2t2, Cbx2, Ccbe1, Ccdc152, Ccdc171, Ccdc30, Ccni, Cd47, Cdadc1, Cdc14b, Cdh18, Cdk18, Cds2, Cebpa, Cecr2, Cenpl, Cep104, Cep152, Cept1, Cers6, Cert1,
Cfap100, Chdh, Chn2, Chp1, Chuk, Ciart, Cish, Clmn, Cluh, Cmip, Cmtm8, Cnnm1, Cnot6, Cnot6l, Cnppd1, Cnst, Cobll1, Col24a1, Cpeb3, Cpeb4, Cpox, Cpt2, Crebrf, Cry2, Crybg2,
Crym, Csnk2a2, Csrnp1, Ctdnep1, Ctdsp2, Ctif, Ctns, Ctxnd1, Cux2, Cxcl12, Cyp19a1, Cyp1a1, Cyp46a1, Cyyr1, D130043K22Rik, Dbp, Dcaf7, Dclre1a, Dcun1d4, Ddah1, Decr1, Decr2, Dedd2, Dennd1a, Dennd3,
Dennd4a, Dennd5b, Deptor, Dgat2, Dio3, Disp2, Dixdc1, Dnah11, Dnajb8, Dnase1l3, Dnase2b, Dnmt3a, Dock5, Dop1b, Dsc2, Duox1, Dvl2, Dynlt4, Dyrk2, Ech1, Eci2, Ecm1, Ecpas, Edc3, Eef2k,
Efna5, Ehhadh, Eif4ebp2, Eif5, Elk4, Enpp1, Entpd5, Ep300, Epas1, Hlf, Epb41l4b, Epg5, Epha1, Erbb3, Erbb4, Eri2, Erlec1, Esrra, Esrrg, Etfa, Eva1a, Fam120a, Fam13a, Fam168a, Fam76a, Fam91a1,
Fam98b, Farp2, Fbxl17, Fbxo21, Fbxo31, Fcho2, Fchsd2, Fev, Fgd6, Fgfr2, Fhip2a, Fign, Fitm1, Fitm2, Fkbp5, Flcn, Flrt1, Flvcr2, Fmo1, Fmo3, Fn3k, Fnip1, Fnip2, Foxa1, Foxk1,
Foxo1, Foxo3, Foxp2, Frem3, Frs2, Fth1, Furin, Fus, Rufy3, Fzd4, Fzd5, Fzd8, Gab1, Garem2, Gatad2b, Gclm, Rgs16, Ggnbp2, Gigyf1, Gjb6, Glt1d1, Gna12, Gnao1, Gns, Gpc4,
Gpd1l, Gpr146, Gprasp3, Gpx5, Gramd2b, Grb7, Grem2, Grpel2, Grsf1, Gsdme, Gse1, Gtf2i, Gypc, Gys2, Hacd3, Hadh, Hadha, Hadhb, Hao2, Hapstr1, Heca, Hectd4, Helz, Herpud2, Hhip,
Hhipl1, Hipk1, Hipk2, Hipk3, Hjurp, Hlcs, Hmgcl, Hmgcs2, Hnrnpa3, Hnrnpd, Hnrnpul2, Hook2, Hook3, Hsd17b11, Hsd17b6, Hyal1, Hycc1, Hycc2, Hykk, Ido2, Ids, Igf2r, Igfbp2, Igsf21, Il15ra,
Inf2, Ino80, Ino80d, Inpp4a, Insr, Ireb2, Irs2, Itch, Bri3, Itpkb, Itprid2, Jade1, Jmy, Josd1, Jph1, Kansl3, Kat2b, Kat6a, Kcnab2, Kcnb1, Kcnk10, Kcnrg, Kdm6b, Khnyn, KIAA0040,
KIAA1549L, Kif16b, Kif1b, Kif2a, Klb, Klf13, Klf9, Klhdc3, Klhdc7a, Klhl21, Klhl24, Klhl3, Klhl5, Kmt2d, Krabd3, Kyat3, Lama1, Ldlr, Lgals4, Lima1, Lingo4, Lmbr1l, Lmbrd2, Lmo3, Lmod3,
Lpar2, Lpgat1, Lpin2, Lpp, Lrit1, Lrit2, Lrp1, Lrp2bp, Lrp4, Lrp6, Lrrc58, Ltb4r2, Madd, Maf, Mafb, Mafg, Maml1, Man1a, Manea, Map2k3, Map2k6, Map3k5, Map6d1, Mapt, Marchf5,
Marchf6, Marf1, Marveld1, Mavs, Mbd6, Mc3r, Mcc, Mccc1, Mcm10, Mecp2, Med13l, Mertk, Mfhas1, Mfn1, Mgll, Mgrn1, Mia2, Mia3, Miga2, Minpp1, Mknk2, Mlxip, Mlycd, Mmadhc, Mme,
Mn1, Mnt, Mob1b, Mob3b, Mospd3, Mpc1, Mpzl2, Mroh2a, Mroh9, Msmp, Mtfr1, Mtm1, Mtmr3, Mtor, Mtss1, Myo18a, N4bp2, N4bp2l1, Naa50, Naa60, Naaladl2, Nab1, Nadk2, Nampt, Narf,
Nav2, Nceh1, Ndst1, Nedd1, Nfatc3, Nfe2l1, Nfia, Nfib, Nfix, Nfx1, Ngef, Nhlrc2, Nhsl3, Nlrc5, Nmnat1, Nmnat3, Nmrk1, Nmrk2, Notch2, Npc1, Npepps, Npr2, Nr1d1, Nr1d2, Nr1h4,
Nr1i3, Nr2c2, Nr2f2, Nr3c2, Nrg4, Ntm, Ntrk1, Nudt12, Nup62cl, Ogdh, Onecut2, Oplah, Optn, Or52h1, Osbpl1a, P2ry1, Pabpc1, Pak5, Pank1, Pank3, Papln, Paqr7, Paqr9, Patl1, Pbrm1,
Pbx1, Pcbp2, Pced1b, Pcgf5, Pcnx1, Pcnx3, Pcp4l1, Pcsk4, Pcsk6, Pctp, Pcyt1a, Pdcd6ip, Pde4c, Pde6c, Pdk1, Pdk2, Pdp2, Pdpr, Peli2, Per1, Per3, Pex11a, Pex19, Pex26, Phactr4,
Phf1, Phka2, Phlda1, Phlpp1, Pi4ka, Piezo2, Pik3ca, Pik3cb, Pim3, Pitpnb, Pitpnm2, Pla2g12a, Pla2g6, Plbd2, Pld6, Plec, Plekha6, Plekhg3, Plekhg5, Plekhg6, Plekhm1, Plpp3, Plxnb2, Pnldc1, Pnpla8,
Pola2, Polg, Rbp4, POM121C, Ppara, Ppargc1b, Ppm1a, Ppp1r15b, Ppp1r3e, Ppp1r3g, Ppp2r3a, Ppp2r5a, Ppp2r5e, Ppp4r4, Pptc7, Prkaa2, Prkce, Prlh, Proser1, Prpsap1, Prr12, Prrc2b, Psd3, Ptbp2, Ptbp3,
Ptch1, Ptgr3, Ptp4a1, Ptprd, Ptprt, Pum2, Tns1, R3hdm2, R3hdml, Rab14, Rab21, Rab22a, Rab30, Rab40c, Rab43, Rad21, Ralgapa2, Ralyl, Ranbp10, Rapgef1, Rasl11b, Rassf6, Rbm33, Rbm47, Rcbtb1,
Rcl1, Rcor3, Reep3, Reps2, Rere, Retreg1, Retsat, Rev1, Rfx3, Rgr, Rhbdd2, Rhobtb3, Ric1, Ripk2, Rmnd5a, Rnf10, Rnf103, Rnf123, Rnf128, Zfp36, Rnf152, Rnf169, Rnf170, Rnf183, Rnf186,
Rnf19b, Rnf24, Rnpepl1, Rprd2, Rps6ka5, Rptor, Rsad1, Rsbn1l, Rsrp1, Rtn4r, S1pr5, Samd8, Sash1, Scnn1a, Sdhd, Sec22c, Sec24a, Selenot, Sema4a, Sema4b, Sepsecs, Serpina6, Sertad2, Setd1b, Sfmbt1,
Sgms1, Sgms2, Sgpp2, Sh2b3, Sh3bgrl2, Sik2, Sipa1l2, Sirt1, Sirt3, Slc12a7, Slc16a2, Slc16a5, Slc16a7, Slc19a2, Slc20a1, Slc22a23, Slc22a4, Slc22a5, Slc23a2, Slc25a13, Slc25a32, Slc25a34, Slc25a37, Slc25a42, Slc25a46,
Slc25a48, Slc27a2, Slc28a3, Slc2a2, Slc2a5, Slc2a9, Slc35a3, Slc35a5, Slc35d1, Slc37a3, Slc39a9, Slc5a6, Slc60a1, Slc6a13, Slc7a2, Slc8b1, Slco2a1, Slco4c1, Slmap, Smap2, Smim36, Smoc1, Snai2, Snai3, Snorc,
Snrk, Snx30, Soat2, Sorbs1, Sord, Sos1, Sos2, Sox6, Sox7, Spata13, Spen, Sppl3, Spx, Srrm1, Srrm2, Ssh1, St3gal5, St3gal6, St8sia3, Stard4, Stim1, Stk35, Stkld1, Stx17, Suclg2,
Sun2, Susd1, Syce1, Syde2, Syne3, Sypl1, Taf15, Taf4, Taok3, Tas1r3, Tbc1d10a, Tbc1d15, Tbc1d16, Tbc1d20, Tbc1d24, Tbc1d30, Tbcel, Tbx3, Tcf24, Tcf7l1, Tcp11l1, Tdp2, Tef, Tenm3, Tet3,
Tfam, Tfdp2, Tgfbr3, Thnsl2, Thoc5, Thrb, Tial1, Tiparp, Tlr5, Tmem106b, Tmem131l, Tmem170b, Tmem184a, Tmem184b, Tmem201, Tmem245, Tmem94, Tmtc2, Tnrc18, Tnrc6b, Tns2, Tom1l2, Tomm40l, Tomm70a, Tpbgl,
Tpcn1, Trak1, Tram2, Trib3, Trim24, Trim25, Trpm7, Trrap, Tsc1, Tsc2, Tspan12, Ttc7, Tulp4, Tut4, Txnrd2, Ube2h, Ube3b, Ubr2, Ubr4, Ugp2, Usf3, Usp2, Usp28, Usp32, Usp40,
Vdac1, Vipr1, Vldlr, Vma21, Vnn1, Vps13d, Vwa8, Vwce, Wasf2, Wdfy1, Wdfy3, Wdr26, Wdr81, Wdtc1, Wee1, Wipf2, Wipf3, Wsb1, Wwp1, Xkr9, Xpo6, Rad51, Xylb, Ypel5, Yy1,
Zbtb10, Zbtb33, Zbtb34, Zbtb39, Zbtb43, Zbtb44, Zc3h6, Zcchc14, Zcchc2, Zcchc24, Zdhhc9, Zfand5, Zfhx3, Zfp36l2, Zfp385b, Zfp467, Zfp609, Zfp655, Zfp703, Zfyve21, Zfyve26, Zkscan17, ZNF292, ZNF395, Zyg11a

Set: GSE144443 0 V 6 NICOTINAMIDE MOUSE
Study: GSE144443
